3d ETP
Rattus norvegicus, Enrichr library TG GATES 2020

Set type: genes differentially expressed in rat or human cells and tissues after a compound
Resource: https://toxico.nibiohn.go.jp/english/

Genes (58):
- Lox (lysyl oxidase)
- Ifit2 (interferon-induced protein with tetratricopeptide repeats 2)
- Col5a2 (collagen type V alpha 2 chain)
- Lgsn (lengsin, lens protein with glutamine synthetase domain)
- Meox2 (mesenchyme homeobox 2)
- Crot (carnitine O-octanoyltransferase)
- Hopx (HOP homeobox)
- Nupr1 (nuclear protein 1, transcriptional regulator)
- Sh3bgrl (SH3 domain binding glutamate rich protein like)
- Irf7 (interferon regulatory factor 7)
- Ephx2 (epoxide hydrolase 2)
- Tbl1xr1 (TBL1X/Y related 1)
- Tsx (testis specific X-linked gene)
- Topbp1 (DNA topoisomerase II binding protein 1)
- Igll2 (immunoglobulin lambda like polypeptide 2)
- Irx3 (iroquois homeobox 3)
- Ccl21 (C-C motif chemokine ligand 21)
- Uri1 (URI1, prefoldin-like chaperone)
- Aqp11 (aquaporin 11)
- Ppat (phosphoribosyl pyrophosphate amidotransferase)
- Cimap1b (ciliary microtubule associated protein 1B)
- Vasp (vasodilator-stimulated phosphoprotein)
- Rsad2 (radical S-adenosyl methionine domain containing 2)
- Strn4 (striatin 4)
- Alox15 (arachidonate 15-lipoxygenase)
- Bpgm (bisphosphoglycerate mutase)
- Cpsf6 (cleavage and polyadenylation specific factor 6)
- LOC102554078 (uncharacterized LOC102554078)
- Lgals3bp (galectin 3 binding protein)
- Slfn3 (schlafen 3)
- Igtp (interferon gamma induced GTPase)
- Cdkal1 (CDKAL1 threonylcarbamoyladenosine tRNA methylthiotransferase)
- Pbsn (probasin)
- Slc44a4 (solute carrier family 44, member 4)
- LOC102550246 (uncharacterized LOC102550246)
- Klf4 (KLF transcription factor 4)
- Msra (methionine sulfoxide reductase A)
- Rab3c (RAB3C, member RAS oncogene family)
- Exoc1 (exocyst complex component 1)
- Ca2 (carbonic anhydrase 2)
- Sigmar1 (sigma non-opioid intracellular receptor 1)
- Pou6f1 (POU class 6 homeobox 1)
- Srsf6 (serine and arginine rich splicing factor 6)
- Dynlt3 (dynein light chain Tctex-type 3)
- Ephb6 (Eph receptor B6)
- Ybx3 (Y box binding protein 3)
- Gpnmb (glycoprotein nmb)
- Zfhx4 (zinc finger homeobox 4)
- Cyp26b1 (cytochrome P450, family 26, subfamily b, polypeptide 1)
- Gbp2 (guanylate binding protein 2)
- Crnkl1 (crooked neck pre-mRNA splicing factor 1)
- Tex30 (testis expressed 30)
- Cdc25b (cell division cycle 25B)
- Hbb-b1 (hemoglobin, beta adult major chain)
- Slc4a1 (solute carrier family 4 member 1 (Diego blood group))
- Alas2 (5'-aminolevulinate synthase 2)
- Rhd (Rh blood group, D antigen)
- Mpeg1 (macrophage expressed 1)
